Organism: Rattus norvegicus
Source: Enrichr library TG GATES 2020
Set type: genes differentially expressed in rat or human cells and tissues after a compound
Resource: https://toxico.nibiohn.go.jp/english/

Genes (434):
Prkcz, Dmac2l, Yipf2, C12h12orf76, Lsm8, Zfp933, Rrbp1, Adissp, Cpa2, Abcb1a, Cby1, Rarres1, B4galt5, Ero1b, Il1a, Hmmr, Crat, C5h1orf122, Trmt61a, Il17b, Gna14, Obp3, Gne, Oaf, Msmo1,
Slc22a30, Map4k4, Hars1, Ccdc134, Nusap1, Ufm1, Pabpc1l2a, Ifit2, Fam180a, Eef2k, Trib3, Hsd17b7, Trim5, Irak1, Txndc5, Arfgap3, Aurka, Slc7a11, Vegfb, Atf5, Mogs, Aldh5a1, Wipi1, Fam3c, Slc43a1,
S100a4, Adm, Tspan8, Sec24d, Rnf138, Tpcn2, Tmem39a, Mmp14, Phgdh, Ppp2r1b, Cdc50b, Prlr, Chd1l, Knstrn, Plekha1, Igsf6, Stil, Il1r1, Atg13, Reep5, Actmap, Mblac1, Edem1, Vmac, Sall1,
Stat3, Phlda3, Pck2, Prrc1, Rpain, Fgf21, Ptrh1, Armc9, Ablim3, Qpctl, Mfsd2a, Cdc25b, Ube2c, Smpd2, Jpt2, Ptgr1, Calu, Ca7, Atf6, Eif2ak3, Cxcl12, Golph3l, Plk1, Mapkapk2, Cenpe,
Scfd1, Rrp12, Lrrc51, Sec23b, Hdac2, Isg20, Alas1, Evl, ZNF436, Cavin3, Pelo, Bet1l, Foxk2, Ddc, Cks1b, Serpina6, Cdk5rap3, Ankrd37, Trim36, Hspa13, Adamts7, Olr59, Tmed9, Ap5s1, Pea15,
GM11575, Yrdc, Hnrnpu, Krtcap2, Tmem131, Prkra, Sec11c, Rbp7, Hamp, C2cd2l, Edem2, Thrsp, Nrbp2, Yipf5, Sdf2l1, Nupr1, Sik3, Smyd4, Ccl26, Slc19a2, Bche, Rb1, Ptprc, Selenos, Mcts2,
Agpat3, Gpt2, Prtg, Usp2, Lmo7, Id4, Tmem214, Kif20a, Pdia4, Prc1, Retreg3, Ccna2, Pofut2, Spon2, Flvcr2, Got1, Cyp8b1, Nfe2l2, Cdkn2c, Ptpn21, Creb3l1, Prr5, Lepr, Tmem258, Pou6f1,
Tcf25, CGCT, Rabgef1, Cars1, Cdk2ap2, Tubb6, Crem, Txlna, Ackr3, Nucb2, Chmp4c, Ripply1, LOC102547700, Srd5a1, Uba5, Pttg1, Poteml2, Chac2, Ccnb1, A2ml1, Prps2, Yeats4, Tcf19, Arhgef37, Nudcd1,
Sec22b, Slc13a4, Cdk1, Nars1, Pmvk, Blm, Arcn1, Golgb1, Fbxo33, Stt3a, Adss1, Ifitm3, Ednra, Akr1c3, Plcxd2, Angptl4, Bet1, Fkbp11, Fcgr3a, Sema3c, Ect2, Hid1, Bmp8a, Pdp2, Herpud2,
BCL2A1A, Adh1c, Ccnd2, Tspyl2, Slco1a6, LOC102554026, CD244A, Hck, Nampt, Cystm1, Ppfibp2, Kdelr2, Plpp6, Ica1, Nuf2, Slc35e1, Slc6a9, Nrg1, Tsku, Ackr4, Zfand2a, Hykk, Coq10b, Ccnb2, Asph,
Cirbp, Sec61b, Asns, Stx5, Saraf, Adamtsl4, Cdca2, C2h4orf46, Rnf126, Ssr4, Cenpl, Spc24, Afg2a, Fam149a, Usp36, Cdca8, Rad23a, GM10698, Ticam1, Mettl9, Dipk2a, Ddost, Rnf125, Pde4b, Cdkn3,
Pbk, Amigo3, Mars1, Tom1l3, Slc7a1, Tbx3, Ufl1, Plaa, Cux2, Cptp, Rcan1, Tle3, Nudt6, Hyou1, Filip1l, Tgfb1i1, Slc39a7, RGD1559600, Mthfr, Sec61a1, Mafg, C1h16orf54, Frzb, Pf4, Crebl2,
Mgat2, Manf, Erlec1, Mpzl2, Clec14a, Gprasp1, Herpud1, Pex5l, Fastk, Dnajb9, Fam120c, Sds, Slc30a7, Slc38a10, Plekhb1, NAIP3, Ssr2, Spink1, Ccnd1, Srp54a, LOC102550246, Hpgd, Ube2b, Swsap1, Sez6,
Bhlha15, Arfgap1, Iqgap3, Hm13, Incenp, Trim24, Sgo1, Dad1, Smpd3, Vrk1, Mlxipl, Sbf1, Il6r, Parn, Aif1, Rpa1, Slc22a8, Uso1, Klhdc7a, Gldc, Zbtb8a, Nr3c1, Gmppb, Alg12, Dpagt1,
Hyal3, Axin2, Elmo3, Dhcr7, Slc35d2, P4hb, Parpbp, Lrrc59, Zfp422, Mis18a, P2ry14, Odr4, Hes6, Sars1, Ptgis, Nr1h4, Rtn4ip1, Ddit4, Creld2, Tmem144, Akap8l, Rfc2, Abhd1, Ccdc149, Klf13,
Lysmd2, Syf2, Cdc20, Cryzl1, Tcea3, Cdca3, Rdm1, Acsm3, Armcx3, Csgalnact1, Trabd, Ssr3, Pex19, ZNF25, Gstm7, Tmed3, Psat1, Zmym1, Txndc11, Slc3a2, Tmem248, Cog3, Ca3, Slc35b1, N4bp2l1,
Clec4a3, Rint1, Ces1c, Shcbp1, Sass6, Atf6b, Lbhd2, Csad, Abhd8, Mt2, Pm20d2, Tnfsf13, Abcb9, Pik3c2g, Hcfc2, Cgref1, Mcpt1, Acat2, Erp44, Serp1, Cyp1a2, Papss1, Lin7a, Plpp5, Elapor1,
Ddb2, Cpa3, Gmppa, Atf4, Ccdc167, Caprin2, Ostn, Ppp1r9b, Acly

Gene set: 24hr cyclosporine A
